Gene set: LJP006 HME1 24H-selumetinib-3.33
Species: Homo sapiens
Database: Enrichr library LINCS L1000 Chem Pert
Set type: genes differentially expressed after treatment with a drug or compound
Resource: https://clue.io/

Up-regulated or higher (130):
ABHD4, ACKR3, ACTA2, ADM, AHNAK2, ALDH3A2, ANXA4, AOPEP, ARID5B, ATF3, ATP1B1, BGN, BST2, BTG2, CAVIN1, CD24, CD47, CDH3, CLIC3, COL1A1, COL1A2, COL3A1, COL5A1, CREG1, CRIP1,
CRYAB, CSRP2, DCN, DNAJB2, DSC2, DSC3, DSP, EFEMP1, EFNA1, EPHX1, ERBB2, FADS2, FADS3, FILIP1L, GADD45B, GATA6, GPNMB, GRAMD2B, H1-0, HACD1, HERC6, HLA-A, HLA-B, HLA-C, HLA-E,
HLA-F, HLA-G, HMOX1, HOXA10, HOXA11, HSPB1, HSPG2, IFI27, IFI6, IGFBP3, IL32, IMPA2, ITGAV, JAG1, JUP, KRT14, KRT17, LGALS3, LSS, LUM, MATN2, MFAP3L, MFAP5, MMP7, MPZL1,
MVP, MXRA5, MYL9, MYLK, NCAM1, NDRG1, NEDD9, NFKBIA, NPR3, NREP, NUPR1, OLFML2A, OPTN, OSR2, P3H2, P4HA2, PALLD, PCP4, PDCD4, PHYH, PIEZO2, PKIG, PLPP1, PPIC, PSG5,
RHOB, RIOK3, S100A10, S100A8, SFN, SPARC, ST6GALNAC2, SULF1, SULT1A1, SYNC, TAGLN, THBS2, TLE1, TMEM45A, TNFAIP3, TNS1, TNS3, TPD52L1, TPM1, TPM2, TRAM2, TRIM16, TSC22D3, TUBA1A, TUBB2A,
TUFT1, VAT1, VLDLR, ZMIZ1, ZNF395

Down-regulated or lower (92):
- MMP1 (matrix metallopeptidase 1)
- HSPH1 (heat shock protein family H (Hsp110) member 1)
- ASNS (asparagine synthetase (glutamine-hydrolyzing))
- CXCL9 (C-X-C motif chemokine ligand 9)
- PLAT (plasminogen activator, tissue type)
- AIM2 (absent in melanoma 2)
- GZMK (granzyme K)
- SLC20A1 (solute carrier family 20 member 1)
- NOP2 (NOP2 nucleolar protein)
- MLPH (melanophilin)
- NETO2 (neuropilin and tolloid like 2)
- GINS2 (GINS complex subunit 2)
- CEP170 (centrosomal protein 170)
- PRSS2 (serine protease 2)
- CXCL1 (C-X-C motif chemokine ligand 1)
- HK2 (hexokinase 2)
- EGR3 (early growth response 3)
- MYO10 (myosin X)
- IDO1 (indoleamine 2,3-dioxygenase 1)
- ITGB5 (integrin subunit beta 5)
- RAC2 (Rac family small GTPase 2)
- MMP3 (matrix metallopeptidase 3)
- SFRP1 (secreted frizzled related protein 1)
- DTL (denticleless E3 ubiquitin protein ligase adapter)
- MUC16 (mucin 16, cell surface associated)
- RAD51AP1 (RAD51 associated protein 1)
- EIF4EBP1 (eukaryotic translation initiation factor 4E binding protein 1)
- GEM (GTP binding protein overexpressed in skeletal muscle)
- EMP1 (epithelial membrane protein 1)
- NAV3 (neuron navigator 3)
- STC1 (stanniocalcin 1)
- ETV4 (ETS variant transcription factor 4)
- AREG (amphiregulin)
- NT5E (5'-nucleotidase ecto)
- FOSL1 (FOS like 1, AP-1 transcription factor subunit)
- CSE1L (chromosome segregation 1 like)
- SNAP25 (synaptosome associated protein 25)
- PLAU (plasminogen activator, urokinase)
- SH2B3 (SH2B adaptor protein 3)
- PNP (purine nucleoside phosphorylase)
- HMGA1 (high mobility group AT-hook 1)
- DCBLD2 (discoidin, CUB and LCCL domain containing 2)
- MAP4K4 (mitogen-activated protein kinase kinase kinase kinase 4)
- ENPP2 (ectonucleotide pyrophosphatase/phosphodiesterase 2)
- ELK3 (ETS transcription factor ELK3)
- ETV1 (ETS variant transcription factor 1)
- IL13RA2 (interleukin 13 receptor subunit alpha 2)
- COL13A1 (collagen type XIII alpha 1 chain)
- PMAIP1 (phorbol-12-myristate-13-acetate-induced protein 1)
- EVI2B (ecotropic viral integration site 2B)
- EGR1 (early growth response 1)
- VEGFA (vascular endothelial growth factor A)
- HEATR1 (HEAT repeat containing 1)
- FKBP11 (FKBP prolyl isomerase 11)
- TFPI2 (tissue factor pathway inhibitor 2)
- RFC3 (replication factor C subunit 3)
- CCR2 (C-C motif chemokine receptor 2)
- SLC38A1 (solute carrier family 38 member 1)
- HLA-DPA1 (major histocompatibility complex, class II, DP alpha 1)
- HMGA2 (high mobility group AT-hook 2)
- STK17A (serine/threonine kinase 17a)
- JCHAIN (joining chain of multimeric IgA and IgM)
- SPRY4 (sprouty RTK signaling antagonist 4)
- PDE4B (phosphodiesterase 4B)
- CHGB (chromogranin B)
- STEAP1 (STEAP family member 1)
- CCL8 (C-C motif chemokine ligand 8)
- CCND1 (cyclin D1)
- TRIB2 (tribbles pseudokinase 2)
- DOCK4 (dedicator of cytokinesis 4)
- TM4SF1 (transmembrane 4 L six family member 1)
- KRT81 (keratin 81)
- CSGALNACT1 (chondroitin sulfate N-acetylgalactosaminyltransferase 1)
- PCSK1 (proprotein convertase subtilisin/kexin type 1)
- RGS17 (regulator of G protein signaling 17)
- LIF (LIF interleukin 6 family cytokine)
- RTN1 (reticulon 1)
- DUSP5 (dual specificity phosphatase 5)
- SERPINA1 (serpin family A member 1)
- SRGN (serglycin)
- RBPJ (recombination signal binding protein for immunoglobulin kappa J region)
- CD48 (CD48 molecule)
- CDC25A (cell division cycle 25A)
- EREG (epiregulin)
- ETV5 (ETS variant transcription factor 5)
- STX1A (syntaxin 1A)
- PHLDA1 (pleckstrin homology like domain family A member 1)
- LPXN (leupaxin)
- DUSP4 (dual specificity phosphatase 4)
- SPRY2 (sprouty RTK signaling antagonist 2)
- TNC (tenascin C)
- DUSP6 (dual specificity phosphatase 6)
